# BD-26-EO58_0.01uM

Organism: Homo sapiens
Source: Harmonizome dataset NIBR DRUG-seq U2OS MoA Box Gene Expression Profiles
Set type: drug perturbation
Association: gene-drug perturbation associations by differential expression of gene following drug perturbation
Measurement: gene expression by RNA-seq

Dose=0.01uM, Norharman, Indoleamine 2,3-dioxygenase Inhibitors;MAO-B Inhibitors targeting IDO1, MAOB (Novartis, 64961)

Increased expression (11):
ATP5MF UQCR11 RPLP2 FAU RPS27 RPL31 RPLP1 RPS14 C19orf33 UBA52 COX5B

Link: https://pubchem.ncbi.nlm.nih.gov/compound/64961
